Set: CPC006 PL21 6H-pp-110-22.2
Species: Homo sapiens
Database: Enrichr library LINCS L1000 Chem Pert
Set type: genes differentially expressed after treatment with a drug or compound
Resource: https://clue.io/

Up-regulated or higher (89):
MTCL1, FOXM1, RARB, INPP5B, PIK3R3, PPP1CA, ALPG, AURKA, ADCYAP1, FKBP1A, RRAGA, ITGB3, NR2F6, ELK4, PRAMEF12, ALDH9A1, PRPF18, HOXC10, ANXA2P2, LMX1B, CCKBR, PAGR1, PSMA2, RAD50, DHCR7,
KIF15, TCP11L1, CRBN, ZNF821, DUT, MARS1, CLBA1, ANAPC5, OGT, DSP, ADARB1, GAPDH, KCNQ1, CSF3R, ITGA2B, ABCE1, BET1, SPR, CARTPT, ARAP2, PLSCR1, NTRK2, PMPCA, TAFAZZIN, COIL,
DMPK, DCPH1, PRAMEF11, ATP6V0B, DNMT3L, ETV2, SIGLEC8, FAH, LSM14A, GRIN1, KDM4B, CEP76, DDX31, PNLIPRP2, ATF2, CAPRIN1, CTSB, L1CAM, DENR, ALDOA, KPNA6, WASHC3, JPT2, NOX1, APOA1,
EI24, ANKRD12, ATN1, MBD3, FSCN1, CPD, ANK2, CLEC1B, AGPAT1, FBXO9, GAS8-AS1, PPBP, CHRNG, CD209

Down-regulated or lower (89):
FBXO9, ALDOB, COL11A2, XBP1, FAS, BSPRY, UBE3B, ACOT7, LDHC, RRP8, EAF2, BLNK, ATXN7L1, DOCK9, HCG4B, CAST, CYB561D2, AQP1, CA12, DDX18, DNAJC1, HSPH1, HLA-B, C1QBP, CD8A,
EXTL3, CAMK2A, EXTL1, NREP, FOS, COMMD8, BCL3, ALAS1, NIBAN1, OLFML2B, CDK10, DCTN3, AMH, GATA3, ERAL1, HFE, CNOT6, ZNF443, CEACAM7, NELFB, AKR1B1, ERN1, TJP1, SSBP2, C1QL1,
ADCY2, ATG4B, CABIN1, CASK, HESX1, ZMYM2, APBB2, ARID5A, CD40, CADM4, ZNF451, SPP1, ASGR2, SLC35F6, CD59, ARL1, AMZ2, RAB27A, CYP1A1, CLDN7, COBLL1, CENPC, CLCN7, CALR, DENND6B,
CCL18, CNNM1, CNTNAP1, UBE3C, APOC4, ATP7A, ANK3, EML3, NUBP2, COL18A1, POLG2, IER3, EXOC2, DAG1
